# CPC006 DV90 6H-4-demethoxydaunorubicin hydrochloride (65)-0.08

Organism: Homo sapiens
Source: Enrichr library LINCS L1000 Chem Pert
Set type: genes differentially expressed after treatment with a drug or compound
Resource: https://clue.io/

Up-regulated or higher (52):
- ACBD3 (acyl-CoA binding domain containing 3)
- ACSF2 (acyl-CoA synthetase family member 2)
- ALG12 (ALG12 alpha-1,6-mannosyltransferase)
- APOE (apolipoprotein E)
- ARHGAP25 (Rho GTPase activating protein 25)
- ARPC2 (actin related protein 2/3 complex subunit 2)
- ASAP2 (ArfGAP with SH3 domain, ankyrin repeat and PH domain 2)
- ATG9A (autophagy related 9A)
- ATP5F1D (ATP synthase F1 subunit delta)
- ATP6V0A1 (ATPase H+ transporting V0 subunit a1)
- BCAR3 (BCAR3 adaptor protein, NSP family member)
- BLTP1 (bridge-like lipid transfer protein family member 1)
- C1GALT1 (core 1 synthase, glycoprotein-N-acetylgalactosamine 3-beta-galactosyltransferase 1)
- C6orf62 (chromosome 6 open reading frame 62)
- CAMSAP2 (calmodulin regulated spectrin associated protein family member 2)
- CAPG (capping actin protein, gelsolin like)
- CASC3 (CASC3 exon junction complex subunit)
- CCHCR1 (coiled-coil alpha-helical rod protein 1)
- CENPC (centromere protein C)
- COPS7B (COP9 signalosome subunit 7B)
- CREB3L1 (cAMP responsive element binding protein 3 like 1)
- CYLD (CYLD lysine 63 deubiquitinase)
- DCAF11 (DDB1 and CUL4 associated factor 11)
- DHRS2 (dehydrogenase/reductase 2)
- DOCK6 (dedicator of cytokinesis 6)
- DTX2 (deltex E3 ubiquitin ligase 2)
- EDEM3 (ER degradation enhancing alpha-mannosidase like protein 3)
- EML3 (EMAP like 3)
- ENDOU (endonuclease, poly(U) specific)
- ESR1 (estrogen receptor 1)
- FASTKD5 (FASTK mitochondrial RNA regulator 5)
- FGFR4 (fibroblast growth factor receptor 4)
- GAA (alpha glucosidase)
- GP2 (glycoprotein 2)
- HRC (histidine rich calcium binding protein)
- HTR5A (5-hydroxytryptamine receptor 5A)
- INF2 (inverted formin 2)
- IQCH (IQ motif containing H)
- ITGB3BP (integrin subunit beta 3 binding protein)
- JPT2 (Jupiter microtubule associated homolog 2)
- MYO1F (myosin IF)
- NPAS2 (neuronal PAS domain protein 2)
- NPHS1 (NPHS1 adhesion molecule, nephrin)
- NPHS2 (NPHS2 stomatin family member, podocin)
- NR1H2 (nuclear receptor subfamily 1 group H member 2)
- NRG1 (neuregulin 1)
- NUP214 (nucleoporin 214)
- PRDX6 (peroxiredoxin 6)
- RTN3 (reticulon 3)
- TAX1BP1 (Tax1 binding protein 1)
- TCTN1 (tectonic family member 1)
- TMEM106C (transmembrane protein 106C)

Down-regulated or lower (47):
- ADAR (adenosine deaminase RNA specific)
- ADCK2 (aarF domain containing kinase 2)
- AGXT (alanine--glyoxylate aminotransferase)
- ARPC5 (actin related protein 2/3 complex subunit 5)
- ARTN (artemin)
- ASB1 (ankyrin repeat and SOCS box containing 1)
- ASB8 (ankyrin repeat and SOCS box containing 8)
- ATP5MJ (ATP synthase membrane subunit j)
- ATXN7L1 (ataxin 7 like 1)
- BTNL2 (butyrophilin like 2)
- C2CD2 (C2 calcium dependent domain containing 2)
- CCL18 (C-C motif chemokine ligand 18)
- CHD3 (chromodomain helicase DNA binding protein 3)
- CHIC2 (cysteine rich hydrophobic domain 2)
- CHRNG (cholinergic receptor nicotinic gamma subunit)
- CORO1A (coronin 1A)
- CYP2A6 (cytochrome P450 family 2 subfamily A member 6)
- CYP51A1 (cytochrome P450 family 51 subfamily A member 1)
- DAXX (death domain associated protein)
- DDR1 (discoidin domain receptor tyrosine kinase 1)
- DENR (density regulated re-initiation and release factor)
- DLG3 (discs large MAGUK scaffold protein 3)
- DSP (desmoplakin)
- EDA2R (ectodysplasin A2 receptor)
- EDNRB (endothelin receptor type B)
- EGFR (epidermal growth factor receptor)
- ELK4 (ETS transcription factor ELK4)
- ESRRA (estrogen related receptor alpha)
- FAM50A (family with sequence similarity 50 member A)
- GATA3 (GATA binding protein 3)
- GPAA1 (glycosylphosphatidylinositol anchor attachment 1)
- IDS (iduronate 2-sulfatase)
- IGF2R (insulin like growth factor 2 receptor)
- LSR (lipolysis stimulated lipoprotein receptor)
- MYL9 (myosin light chain 9)
- NPEPL1 (aminopeptidase like 1)
- NQO2 (N-ribosyldihydronicotinamide:quinone dehydrogenase 2)
- PTPRK (protein tyrosine phosphatase receptor type K)
- PXN (paxillin)
- REEP4 (receptor accessory protein 4)
- SGF29 (SAGA complex associated factor 29)
- SMNDC1 (survival motor neuron domain containing 1)
- SOX11 (SRY-box transcription factor 11)
- STAT5B (signal transducer and activator of transcription 5B)
- TASOR2 (transcription activation suppressor family member 2)
- TWF2 (twinfilin actin binding protein 2)
- ZC2HC1C (zinc finger C2HC-type containing 1C)
